# GSE213650 3 V 1 EVEROLIMUS HUMAN

Organism: Homo sapiens
Source: Enrichr library RummaGEO DrugPerturbations 2025
Set type: genes differentially expressed after treatment with a drug or compound
Resource: https://rummageo.com/

Up-regulated or higher (1343):
ZNF581, PRKACB, RESF1, RALGDS, KPNB1, PCDH1, ITPRID2, R3HDM2, IL33R, RORC, SPECC1, ATG13, EVL, FLII, RETSAT, ANKLE2, NRP1, UBQLN4, MRPL43, BIN2, PPP1R3C, NBPF19, CHP2, RPL9, UBAC2,
CXCR5, ETF1, PNPLA7, RPLP0, CREBRF, RNF19B, PPM1F, VMP1, RBMX2, CARNS1, DAPP1, CALCOCO1, DMPK, CYP3A4, RAPGEF5, KLF11, RFLNB, NEO1, EIF1B, IGBP1, DNAJC1, TSHZ2, IER5L, COBL, DENND1A,
NTM, ARNT2, TOB1, SFXN3, FGFRL1, DSPP, RPUSD4, RPS20, MYLK, AKAP12, NYAP2, TOR1A, FOXQ1, BTN3A3, TMEM33, IGFBP7, KRT10, ENTPD3, HS6ST1, SLC25A20, PEX16, PWWP2B, TXNL4B, RTCB, PHYHIP,
NFE2L2, RCC2, TCHP, PRX, TSPOAP1, AEBP1, FBXO25, TGFBR1, ARRB1, IL13RA1, MYG1, NEB, HINFP, BLCAP, DNAJB6, INPP5K, ARID5A, PDK2, OSER1, NBPF14, ZNF766, PPFIBP1, RPL21, ATP2C2, ANKHD1-EIF4EBP3,
ADAM12, PLEKHN1, TBX3, MPST, DLGAP4, CIZ1, EIF2S3, ASAH1, SLC27A4, INSR, SH3PXD2A, MMP3, TLCD3A, CDK7, EEF1B2, FAM219B, LSR, RPL5, OTUD5, CAPNS2, ERVH48-1, TPRA1, ALDH5A1, CELSR2, KRT1,
TREX1, LIMK2, PINK1, CCNJL, MICOS10-NBL1, ACADS, SMIM14, ECPAS, TMEM217, RPL37, TTC39C, RDH16, PRKN, PDE4B, CPTP, METRNL, GCAT, PTGFRN, ZNF496, MPZL2, FAM25G, DTHD1, CEP95, SOD2, APOBEC3A_B,
SERPINB2, SURF2, AIF1L, TAX1BP1, SQSTM1, MAVS, RPS6, GPRIN2, PACS1, WWC1, SCD5, PSMG2, CHI3L1, ACSF3, LZTFL1, RNF38, OS9, HBEGF, GDI1, ALKBH7, NEDD9, RPL12, ZNF473, CAMSAP1, PHF1,
RMC1, ITGB8, TTC7A, HSDL2, EXOSC6, TCEA2, EIF2A, RASSF3, USF2, CYTH2, N4BP1, BRAT1, SBSN, SCG2, EIF3E, KAT14, LIPK, EIF3A, CLIP2, GOLGA7, CASC3, SMIM19, BCL2L2, SCO2, TGM5,
CDC42EP4, PLIN2, WIPI1, CTSD, ACOX1, MRGPRX2, RSL24D1, CAPN14, RETREG2, RPL18A, MANEAL, SIDT1, FBLN1, TAS1R3, USP46, PALMD, CDC42EP3, FHL2, WHAMM, CCNG1, TNIP1, TNFRSF1B, USP25, GLS2, TRPM4,
SYT7, GID4, MEMO1, SLC16A2, S100A9, H2AC25, B4GALT3, UBE4B, CLCN7, PPT2, MACC1, SET, PTTG1IP, RPS3A, CEP57, TFAP2A, PERP, VGLL3, GALNT5, RPL32, HEBP1, NONO, RAB24, CROT, SYNGR2,
FGF1, PLPP1, CYP4F3, RPS21, NOB1, CADPS, CCNI, TIMM17B, SMCR8, PYCARD, EHD1, FAM3C, SAT2, LTBP3, ULK1, SERTAD4, CIB2, SLC2A4RG, DERA, FAM89B, ZNF33B, IDH3A, ECI1, PLP2, MYZAP,
H1-10, FAU, USP3, TMEM132B, EXT2, POF1B, A2M, HDAC11, RILPL1, FBXW4, ASCC2, KLHL18, SLC9D1, CDH26, RPS8, ZNF416, GPBP1L1, SH3GLB2, SCGB3A2, CCDC9, SYTL1, RPL28, UBALD1, ZBTB47, BICD2,
KLK1, ENTREP1, RPS3, RELB, CSF3, HDAC7, SLC12A9, PFKFB2, CELA2B, CYP2W1, KDSR, CYP4F12, MED28, MAB21L4, ITPRIPL2, CPT2, RPL17-C18orf32, CYBC1, HMGCS2, EIF3F, PEA15, CSNK2A2, IRS2, NDRG2, NCOA1,
DIAPH1, EIF4B, MEGF6, MAP3K4, MAP3K8, H1-2, FNBP1L, AJUBA, HBP1, EIF4A2, HSPA4L, ATAD3C, RAP1GAP, HLA-B, SERPINE3, RPS2, ZNF600, GAS7, ACSBG1, FSTL3, KCNK1, CDC34, ZNF469, URB1, STEAP3,
SHISAL2A, ITPKC, ATP2C1, BET1L, BGN, LURAP1L, AKAP8L, TRIM11, EVPL, UNC93B1, KCNG1, PIK3IP1, EDIL3, NOP53, SGF29, UNKL, MYH16, ADIPOR1, COPRS, DOCK1, DTX2, ITGB3, ARHGEF18, PCMTD2, PUSL1,
ELP2, LRAT, TNK1, WDR45, MCL1, TMEM115, QARS1, RPL3, CLEC1B, GPR176, CANX, RPS24, PPP1R13L, COX4I1, LLGL2, SLC6A14, PRKCSH, RNF149, PTGES3L, LRRC8E, ZNF282, TBC1D7, MAFF, THAP2, FCHO2,
DNAJC2, FRAT1, ZNF219, TUSC1, ABHD5, ZBTB39, H2BC5, LRG1, TMEM14C, CRAMP1, C1orf116, SERINC5, PALLD, ABHD16A, LRIG3, ACVR1B, DNASE2, DNPEP, THAP4, TRIL, SNTG2, PDIK1L, HEBP2, COL10A1, ARRDC2,
GLMN, TNNC1, CYGB, ACOXL, AATF, SEPTIN1, CYB561A3, SLC10A3, WNT5B, BRD1, STX11, GMNN, OXA1L, SKOR1, SF3A2, SLC25A5, SAMD9, INPP5A, MAZ, AVPI1, LRRC1, QRICH2, AP5Z1, ARHGEF40, RPL36,
SIPA1L1, RTL10, ENDOV, PPP1R18, RPL11, PRPSAP1, MYCL, EPPK1, TAF10, IRF1, XYLT1, DHX40, HSPG2, THAP12, STBD1, ERBB3, INF2, ADGRG1, RPL30, SNRNP48, CCN2, CEBPG, PTOV1, RGS10, RUNX2,
CMIP, ERBB2, A2ML1, PABPC1, FXR1, GCHFR, CHD4, TPCN1, EIF3H, TNFAIP8, DPP7, CYB5D2, ZC3H6, MACROD2, TNFSF10, RCC1, PRSS27, DDI2, COL27A1, HNRNPA1, GNAL, PGGHG, STAT3, RPS12, ADAMTS7,
TRIM25, MAFK, NPC1, ACOX3, GRAMD2B, ASAP3, RACK1, ZNF524, MMP12, TINCR, TRIM4, NPC2, MTA1, SMURF1, TTC9, LRPPRC, RRP1B, POU2F2, EFNA1, RPS11, MRPL13, PTGS2, SUN1, HSPB8, ATP8B1,
PRRG4, MYH9, COA8, TPGS1, ITGB4, COL4A2, RPS9, CTSB, NT5E, SMIM29, RGS12, PTPRN, RMDN3, UBALD2, ZNF565, MXRA7, RPL38, GATAD1, COX7A2L, P4HB, CTSC, ENO2, RAB33B, EIF4G2, MAP2K2,
TGFB2, CRCP, YBX3, PLAU, DMWD, WASF2, ZBED1, ZNFX1, IL17RC, SEC31A, RPL7A, CCT6B, MGLL, C3orf52, DSC3, PCBD1, ZNRF1, PFDN5, RPL31, CEP104, ATXN2L, MAOA, PHC2, NACA, DENND11,
HES4, ENC1, BMF, PPP1R15A, HNRNPF, ADAMTS4, IGSF9B, RNF152, TPT1, HERC5, TACC2, PLSCR3, NCK2, F2RL1, CHORDC1, SLU7, WNT7B, STARD10, ITGA2, EFNB3, NAGK, ERN1, CNPPD1, B4GALT2, CALD1,
DHRS13, IER2, IL11, MRPS24, CERK, ATG14, EIF3M, BTRC, OSMR, SNX19, KCTD15, H2BC12L, ST6GALNAC2, MLLT1, CTDSPL, RAPGEF2, KRT5, CHST12, RPL27A, EPSTI1, ZNF638, RND3, EMID1, MMP2, MYADML2,
PGBD5, RNASE4, CARD14, B2M, S100A7A, PTPN2, GPX4, ARHGAP23, GOLGA8O, SRD5A1, SLC39A13, GPC4, KCNK6, APBA3, FNBP1, ZXDC, SERP1, SSR2, RPS27, CYB5R1, HELZ2, SLAIN2, OGFR, SPMAP1, NEDD4,
COL12A1, MKRN1, SBF1, LRP11, GPR87, SCN3B, HSD3B1, SAMD1, HLA-E, FN1, TINAGL1, PARP16, PPP2R5B, FOXE1, ANAPC2, RPS25, IL18, LETMD1, BAG1, GFOD1, FZD7, TIMP3, NDRG4, WDR33, CEACAM7,
KCNJ15, ESRRA, PTPRF, DGCR2, MYL9, SLC39A11, RPS18, TSC2, MOB2, C2CD2L, TSPAN2, FAM217B, PLEKHO1, TCF7L2, SDR16C5, MUCL1, TRIM66, LEMD1, HSF2BP, RANGAP1, KCMF1, ENTPD2, LLGL1, SLC66A2, JOSD1,
HMGA1, PDXDC1, BCL7A, RPL14, DAND5, UBTD1, LCMT1, MIMS2, EIF3D, ZNF398, ZNF517, GDI2, CD44, NKIRAS2, HAP1, ZNF888, MASP1, IRF7, MPG, SIRT3, MCF2L, COXFA4L3, HES5, NDE1, LEMD2,
SORT1, LTAP1, PACS2, SMAD7, PRR16, VMAC, PCBP2, BCAM, HES2, C1QL2, MBNL1, CENPB, CHKA, PODNL1, TMPRSS11D, KMT2A, PYGB, TM4SF1, EPHB6, IFNGR1, IRF9, ACTG1, RPL39, VDAC2, KCNC3,
TMPRSS13, HMGB3, HMG20B, STRBP, CRBN, SH2D4A, TMEM132A, ZNF260, C21orf91, IGF2BP2, RPL36AL, CFLAR, MNT, FLNB, RBM4, GID8, EIF3L, SPOCK1, TP53BP2, SPTBN2, R3HDM4, NMRK1, PAIP2, RASSF10, CLDN1,
FGF13, SLC43A3, ADGRF4, NFKB2, MOGAT1, SLC1A5, TAF4, IGF1R, GLIS2, OCLN, CXCL8, DENND2C, ADAM19, S100A14, FST, DPEP2, ABTB1, RSL1D1, NOTCH1, SRGAP2, MAPKAPK2, SPOCD1, THEM6, CD82, ATXN7L3B,
ZFP57, ZNF251, GK, DLX5, MIOS, ZNF250, PKP1, MXRA8, IRX2, CAMK1D, EPHB1, ABHD2, SLC38A1, AUP1, NDP, SVIL, LYN, TTC17, AMIGO2, HSD11B1, CCT6A, CTSA, SORCS2, CRTAP, MINAR1,
TSNARE1, TPM1, ANP32B, CASP5, MTURN, EXPH5, SLC35D2, NTN1, ACP3, RPL22, IMPDH2, SLC38A2, THOC5, DCAKD, MLLT6, AMFR, PRKCH, ZBTB24, PLPP2, SLC6A7, SMOC1, RPS15A, CNNM3, NSA2, SMAD3,
TRIM8, PGM2, FOSB, AFAP1L2, POLR2J, SOX4, KRT75, SEMA5A, ARL15, TGM2, RPL26, PTMA, MLXIPL, GBP2, RNF170, FCGBP, PAWR, FCHSD2, SLC7A2, YPEL2, ATP5MC2, EPHX2, DUOXA2, TAF12, CD55,
MEDAG, MYO5B, NIN, SFPQ, PARD3, HAGH, CER1, KIAA0040, IRF2, PPCS, TMEM62, RBFA, PRSS8, MGAT4A, PCNT, NPC1L1, PITPNA, BCL6, FLNA, BEX4, NBPF10, DIDO1, SERINC2, COL16A1, TSTD1,
CLPTM1, CITED4, GAS6, EIF4EBP2, GRB7, HR, KIFC3, EEF1A1, CXCL16, BMP1, CAMK2N1, TNK2, KCNJ14, CTHRC1, IFITM1, BRPF3, SLC5A3, MMACHC, MTFR1L, RIOK3, KRT16, ZFAND3, ICMT, BBLN, CLDN4,
PTPN21, GNPAT, LDLRAP1, CWH43, STX5, H2AJ, UBXN1, CPSF6, STAT5A, UBTF, OPTN, NRARP, RPL19, AP2A1, CSDE1, ETFDH, SAMD10, CHMP4C, INHBA, CTDSP2, XDH, OBSCN, MAP1LC3B, ACAA2, LDAF1,
IFITM3, TOMM7, COLEC11, ATG9A, VEGFB, RPL8, NEBL, RPL6, IL23A, SCYL1, TMC8, GAREM1, H2BC4, IL24, C11orf96, RNF138, UPF3B, MIA3, BNIPL, VWA1, IMPA2, ZNF703, PCSK6, SLC39A8, DDX60L,
ZFTRAF1, SULF2, IRF6, GLYAT, TRIM28, S100A7, HADH, TMEM165, HSBP1L1, SNX15, MLPH, PMEPA1, ANXA11, TOP1MT, RABEP2, DUSP16, ADARB1, CERS3, INAFM1, PTK2, EVA1B, ST6GALNAC6, C15orf62, LITAF, PTK2B,
KLHL21, C1orf146, VDR, MMP14, PGLS, SERPINA9, ETV6, NR1D2, CDC42EP1, CCDC28A, PLEKHJ1, LRRN1, CHMP1B, RASAL2, ANO8, NT5C2, HGSNAT, CATSPERB, GIGYF1, CAMKK1, SPRR2F, GLUL, RPL27, CIDEA, SETBP1,
BOK, MAP2K5, VAMP8, HOMER2, PLPPR2, GALNT3, EEF2, WNT2B, NR1D1, SPRR2G, NFKBIL1, ATP10B, ARL14, GUCY1A1, IPO5, GGNBP2, SRC, SOX9, MMP15, PRKAR1B, RAB32, CPT1A, MYC, SUSD6, SLC40A1,
SPINT1, SEPTIN10, AP4M1, S100A8, AMACR, DDAH2, ZNF277, VPS9D1, PTEN, TRMT61A, LOC102724023, MARF1, CKB, HIP1R, H2AC6, KLHL24, ETV7, DUOXA1, RAB3B, NCOR2, SNX33, ZFTA, STYXL1, BMAL2, PKIG,
PRRX1, CORO1B, CIMAP1B, C8orf82, ZNF605, ZNF492, SDF4, PDGFA, SLC44A2, GAS2L1, SIX5, RPAIN, COL22A1, MAPRE2, THBS1, KIAA2013, CTSF, MYOM3, GDE1, RPL4, KDM3A, MYPOP, ENDOD1, DNAJB2, SLC8A3,
TAGLN, TRPV4, HLA-F, KRT4, RPS17, ACAN, BSDC1, FCMR, CHI3L2, NBAS, GLIS3, HDAC8, BRMS1L, CDC42BPG, CSGALNACT1, RAB40C, SRARP, PDGFRB, TSC22D1, IDS, NATD1, SH3YL1, SCG5, AXL, TIGD5,
KCND3, FNTA, ZNF813, NAP1L1, DOCK6, FOXC1, PTPRK, MYOCD, DOK7, EIF3G, ADPRHL1, POLR1D, SPTB, ARHGEF28, IL6, STAU1, PPP1R10, TAS2R5, CDH2, SLC25A23, VIM, PPP3CA, CNNM2, TPRN, WDTC1,
TPST2, ALKBH2, SEMA3C, FBXO32, PRDM2, SEC14L2, PPP1R3D, RPS7, RPLP1, NUPR1, DPH5, PABPC4, ZFP62, TUG1, TERF2IP, GTF2IRD2B, NOA1, TP73, GATD1, SND1, ADGRA3, RAB13, DOP1B, RPL15, DEFB1,
LOC102724428, PPP2R2C, EIF1, JAK1, ADAP1, SH3BP1, CMC4, VPS26B, SPATA2L, CNN2, FOXN3, ADAMTS15, ZMAT5, ARSD, MRPS2, SOWAHB, ZBED11, CHMP4B, RPLP2, MCM7, GADD45A, PLK2, CPNE2, TOMM20, RNASEH2A,
FOXK1, BOD1L1, PTPRE, RNF44, ZYX, SLC39A2, LRRC15, CTSV, TMEM18, RPL10A, GTF2F2, EDDM13, METAP2, MYL5, MMP1, PDLIM7, CEMIP, COA5, EEF1D, RPL23, ZNF74, AGPAT2, TGFBI, STX10, SPSB3,
HACL2, BLACAT1, HADHB, CDC25B, RPL18, GTF3A, ETHE1, RPL7, TRIP10, PRPF38B, SFTPD, CD59, MGAT5, RPS26, PNRC1, TRHDE, SHC3, PTGES, BBC3, LRRFIP1, YPEL3, AMOTL2, ZDHHC3, CTSO, NSRP1,
BTG1, EXOSC5, GREM1, ANKRD10, DUSP22, MSL3, ZNF836, OTUD1, SLCO3A1, LGALS12, NHERF2, PTGS1, SPHK1, TRIM56, MFAP3L, PARP6, DUOX2, AGAP3, PCP4L1, PEPD, KRT78, S100P, PTDSS2, PER2, NT5C3A,
MYO1D, RHBDL2, ANKRD35, SLC13A4, CSNK1E, RPL13A, KIF13B, TRPV1, LENG9, TPD52L2, RAB11FIP3, DCAF11, RPS13, PDZK1IP1, MARCKSL1, MGAT4B, UQCRC1, RPL41, DUSP3, DSG1, TSEN54, CCDC102A, NUB1, ZNF610, THG1L,
TARS3, COL4A1, RPL34, HEG1, ETFA, PTPRU, TEN1, RPS27A, CASP14, STEAP4, RPS5, CYP2J2, RBMX, SARAF, CNKSR3, GABARAPL1, KIAA0513, KDELR1, AZIN1, PHLDA3, PTGR3, NPM1, SDCBP2, DEDD2, COL6A1,
ZNF658, PITPNM3, TTLL7, GALNT12, CCDC80, PTP4A2, MEIS1, EPHB4, RPS23, PNPLA2, COL6A2, RNPEPL1, RNASE7, PDCD2, BEAN1, KLHDC8B, TIMM9, MYH14

Down-regulated or lower (1419):
A4GALT, AACS, AADAC, AARS2, ABTB3, ACAD11, ACAD9, ACKR3, ACLY, ACSL1, ACSS2, ACTN4, ACTR10, ACTR2, ACY1, ADA, ADAM17, ADAMTSL4, ADCY7, ADD1, ADH1B, ADIPOR2, ADNP2, AFF4, AGPS,
AHCYL2, AHDC1, AK1, AK4, AKAP5, AKR1C1, AKR1C2, AKR1C3, AKT2, ALCAM, ALDH1L2, ALDH3A1, ALDOC, ALG3, ALOX15B, ALPK2, ALYREF, AMMECR1, ANAPC5, ANKIB1, ANKMY2, ANKRD31, ANKRD50, ANP32A, ANP32E,
ANPEP, ANXA2, ANXA7, AP1B1, AP1G1, AP1S3, AP3M1, APBA1, APEH, API5, APOBEC3C, APOO, APP, APPBP2, ARCN1, AREG, AREL1, ARF1, ARF3, ARFIP1, ARHGAP35, ARHGEF2, ARHGEF35, ARHGEF39, ARL14EP,
ARL4C, ARL4D, ARMCX2, ARMCX4, ARMH3, ARPC1A, ARPC1B, ARPC2, ARRDC3, ARRDC4, ARTN, AS3MT, ASF1B, ASNS, ASPM, ATAD2, ATF7IP, ATG4A, ATOX1, ATP1A4, ATP5F1A, ATP5IF1, ATP5MC3, ATP5MF, ATP6AP1,
ATP6AP2, ATP6V0C, ATP6V0E1, ATP6V0E2, ATP8B2, ATRNL1, AURKA, AURKB, B3GNT2, B3GNT9, BABAM2, BAK1, BANF1, BASP1, BBOF1, BBS10, BBS7, BBX, BCAT1, BCKDHB, BCL2L1, BDH2, BEX3, BHLHE40, BIRC5,
BLOC1S3, BLTP2, BMP8B, BNC1, BPNT2, BRCA1, BRCA2, BRD7, BRI3BP, BSCL2, BTBD8, BTG2, BTN2A2, C11orf16, C11orf87, C12orf75, C19orf47, C1GALT1, C1GALT1C1, C4orf33, C6orf89, CA5B, CABYR, CACUL1, CADPS2,
CALM1, CALM2, CALM3, CALR, CAMTA2, CAND1, CANT1, CAP1, CAPN5, CAPZA1, CAPZA2, CAPZB, CARD11, CARD16, CARMIL1, CASKIN2, CASTOR1, CATSPER2, CAV1, CAV2, CBARP, CBFA2T2, CBR1, CBX5, CBX6,
CCDC12, CCDC137, CCDC157, CCDC71L, CCDC8, CCDC88A, CCM2, CCNB1, CCNB2, CCND2, CCNG2, CCNH, CCP110, CCT2, CCT5, CCT7, CCT8, CD109, CD248, CD63, CD68, CD81, CDA, CDC123, CDC20,
CDC20B, CDC25C, CDC6, CDCA2, CDCA7, CDK1, CDK2AP1, CDK9, CDPF1, CELF1, CENPI, CEP55, CEP97, CERCAM, CES3, CETN2, CETN3, CFAP20, CFAP36, CFAP418, CFH, CGN, CHCHD10, CHCHD2, CHD8,
CHIC1, CHKB, CHMP2A, CHMP6, CHORDC1, CHST2, CIAO2B, CIC, CIMAP2, CIP2A, CKAP2, CKMT1A, CKMT1B, CLCA2, CLINT1, CLK3, CLOCK, CLSPN, CNDP2, CNN3, CNTN5, COASY, COL17A1, COL4A5, COL4A6,
COLGALT1, COMMD8, COMT, COPB2, COPE, COPG1, COPS4, COPS6, COPS8, COPZ1, CORO1C, COX7A2, COX8A, COXFA4L2, CPE, CPSF7, CPVL, CREB1, CRELD2, CRKL, CRYZ, CSE1L, CSNK1A1, CSRNP3, CTF1,
CTNNB1, CXCL12, CXCL17, CXCR1, CXCR2, CYB561, CYB5B, CYB5R3, CYBA, CYP27B1, CYP2C18, CYP51A1, CYREN, DARS1, DARS2, DAZAP2, DAZL, DCAF7, DCBLD2, DCUN1D3, DDIT4, DDX1, DDX23, DDX41, DEGS2,
DHCR24, DHCR7, DHRS1, DHRS4L2, DHX57, DISC1, DIXDC1, DNAAF3, DNAAF5, DNAI3, DNAJB1, DNAJB4, DNAJB5, DNAJC10, DNAJC14, DNAJC22, DNAJC8, DNM1L, DNMT1, DNPH1, DOCK8, DTL, DTWD2, DUSP14, DUSP4,
DUSP5, DUSP6, DVL2, DYNC1I2, DYNC1LI2, DYNLL1, DYRK3, E2F4, ECI2, ECT2, EDNRA, EED, EFHC2, EFNB1, EFNB2, EHD4, EHHADH, EI24, EIF2AK4, EIF2B2, EIF4E3, EIF4G3, EIPR1, ELL2, ELOVL6,
ELP3, EMC1, EML2, EML4, EML6, ENAH, ENO1, ENOX2, ENPP5, ENSA, EPB41L2, EPCAM, EPGN, EPHA1, EPN2, EPRS1, ERAP2, ERC1, ERCC2, ERG28, ERH, ERICH6B, ERMP1, ERP29, ESCO2,
ESD, ESPL1, ESYT1, ETNK2, ETV5, EXOC5, EXOC7, EXTL1, EXTL3, F3, FADS2, FAM199X, FAM53C, FANCA, FANCI, FAR1, FARSB, FASN, FBXL19, FBXL4, FBXL5, FBXO28, FBXO30, FBXO45, FBXW2,
FDFT1, FDPS, FECH, FEN1, FER, FER1L6, FERRY3, FGFBP1, FGFR3, FIBIN, FIGNL1, FIS1, FITM2, FKBP1A, FKBP3, FKBP5, FKBP8, FLG, FLOT1, FLOT2, FLRT3, FMO4, FOS, FOSL2, FOXM1,
FRMD6, FRMD8, FSCN1, FTO, FUT3, G0S2, G3BP1, GBA1, GBP6, GCA, GCLC, GCLM, GCNT3, GDAP1, GDF5, GFM1, GFPT1, GHR, GINS1, GJA1, GJB2, GLDC, GLI3, GLO1, GMEB2,
GMNN, GNAO1, GNB1, GNB5, GNG2, GNPDA1, GNPNAT1, GNPTAB, GOLIM4, GPAM, GPD2, GPNMB, GPR180, GPR75, GPRASP1, GPRASP2, GPX2, GPX8, GRHL1, GRHL3, GRN, GRPEL2, GRSF1, GSDME, GSTCD,
GSTM3, GSTP1, GTF2H3, GTF2H4, GTF3C2, GTPBP4, GYPE, GYS1, H2AZ1, H2AZ2, H3-3B, HACD4, HAL, HARS1, HBS1L, HCFC1, HCFC1R1, HEXIM1, HFE, HIBCH, HIF1A, HIGD2A, HIPK1, HIPK2, HLTF,
HMBS, HMGB2, HMGCR, HMGCS1, HMGN2, HMGXB3, HMMR, HNRNPA2B1, HNRNPA3, HNRNPD, HNRNPDL, HNRNPH2, HNRNPH3, HOOK2, HPRT1, HRNR, HROB, HSBP1, HSD11B2, HSD17B10, HSD17B12, HSD17B4, HSP90B1, HSPA9, HYCC1,
IARS1, IBTK, IDH1, IDI1, IFI27L2, IFT57, IFT80, IGFBP2, IGFBP6, IKZF2, IL1B, IL33, IL7R, ILRUN, IMPDH1, ING3, INO80C, INPP1, INPP5B, INPP5D, INSIG1, IPO8, IPO9, IPPK, IRF3,
IRS1, ISLR, ISOC1, ITGA3, ITGA6, ITGB1, ITM2C, ITPKB, IVNS1ABP, JKAMP, JPT1, JPT2, JUN, KANK1, KANK4, KANTR, KATNAL1, KBTBD3, KCNMA1, KCNQ5, KCTD10, KCTD12, KCTD3, KCTD4, KCTD9,
KDM1A, KDM5C, KDM5D, KIAA0232, KIAA1671, KIAA1958, KIF11, KIF3C, KIF7, KIFBP, KLC3, KLF10, KLF3, KLF5, KLF9, KLHDC9, KLHL12, KLHL13, KLHL3, KLK11, KLK13, KNSTRN, KPNA2, KPNA6, KRT6B,
LAD1, LAMB4, LAMTOR3, LAMTOR5, LANCL1, LANCL3, LAPTM4B, LARP4B, LARS2, LCE1B, LCE1C, LCE1F, LCE2B, LDHA, LDHB, LDHD, LDLR, LDOC1, LEO1, LGALS3BP, LGI4, LIG4, LIPG, LMBR1, LMNA,
LMNB2, LMTK3, LOC102724560, LONP1, LPAR1, LPIN3, LRRC4, LRRC40, LRRC41, LRRC59, LRRC61, LSM4, LSP1, LTBP1, LUC7L2, LY6E, LYPD3, LYPD6, MAB21L3, MAD2L1BP, MAFB, MAGED1, MAGED2, MAGEF1, MAGI1,
MAGI3, MAGT1, MAN1A1, MAP1B, MAP3K21, MAP4K4, MAP9, MAPK1, MAPK13, MAPK6, MAPRE1, MARCHF7, MARK3, MARVELD1, MARVELD3, MATCAP2, MBOAT1, MBOAT7, MCAM, MCM10, MCM5, MCM6, MCUB, MDH1, MDK,
MED24, MEGF8, MEGF9, MELK, MELTF, MEN1, METTL8, MFN1, MFSD1, MIA3, MIB1, MICU2, MIDN, MIGA1, MINDY1, MINDY3, MINK1, MIX23, MKI67, MKNK2, MLEC, MLH1, MLLT11, MMP10, MMP17,
MOB3A, MOB3B, MOB3C, MOB4, MOGAT3, MORF4L1, MORF4L2, MOSPD2, MPC2, MPDU1, MRAP2, MRFAP1, MRGPRX3, MRGPRX4, MRPL13, MRPL16, MRPL19, MRPS7, MSH6, MSMO1, MSN, MSTO1, MTCH2, MTMR1, MTMR2,
MTMR9, MTPN, MTRF1L, MTSS1, MUSK, MVD, MVK, MYBL2, MYCBP, MYCBPAP, MYL12B, MYL6, MYO5C, MYORG, NAA15, NAGA, NAGS, NAMPT, NANOS1, NAP1L5, NAPG, NAPSA, NARS1, NAT16, NBEAL2,
NCAPG, NCAPG2, NCAPH, NCEH1, NCKAP5, NDFIP1, NDRG1, NDST1, NDST3, NDUFA12, NDUFA13, NDUFB2, NDUFB7, NECAP1, NEDD1, NEFL, NETO2, NF1, NFATC2IP, NFIL3, NGRN, NHERF1, NIPSNAP1, NIPSNAP3A, NLGN4Y,
NLN, NLRP2, NLRX1, NME1, NME4, NPM3, NPNT, NPR2, NPTN, NQO1, NR2F1, NRAS, NRCAM, NRDE2, NRSN2, NSD2, NSDHL, NSFL1C, NT5DC2, NTAN1, NTPCR, NUCKS1, NUDT5, NUMB, NUP107,
NUP155, NUP35, NUP37, NUP43, NUP58, NUP85, NXPE1, NXPH4, OAZ2, OCIAD1, OGDH, OPA3, OPLAH, OR11G2, OR51L1, OSBPL9, OTUB1, P3H2, P4HA1, PAAF1, PACSIN2, PAFAH1B2, PAFAH2, PAICS, PANK3,
PAPOLA, PAPPA2, PAQR5, PARPBP, PCBP1, PCDH18, PCDH7, PCDHB11, PCDHGA1, PCDHGA10, PCDHGC5, PCOLCE, PCSK7, PCSK9, PCTP, PCYT1A, PDAP1, PDCD4, PDE12, PDE4DIP, PDGFC, PDIA3, PDIA4, PDIA6, PDZD11,
PDZRN3, PEX2, PFKFB3, PFKFB4, PFKM, PFN1, PFN2, PGAM4, PGF, PGGT1B, PGK1, PHACTR3, PHAX, PHB1, PHEX, PHGDH, PHKB, PHTF1, PIAS1, PIAS2, PIAS3, PIGB, PIK3R1, PIMREG, PIP5K1A,
PITRM1, PJA1, PKD2L2, PKIA, PKM, PKMYT1, PKN1, PKP2, PLA2G3, PLA2G4A, PLA2G4B, PLA2G4F, PLAC1, PLBD2, PLCD4, PLD3, PLEKHA4, PLEKHB2, PLEKHM1, PLPBP, PLS1, PLTP, PLXNB3, PM20D1, PMF1-BGLAP,
PNKD, PNPLA3, PNPO, POGLUT3, POLA2, POLD1, POLD2, POLH, POLK, POLR1A, POLR2B, POLR2H, POLR3A, POLR3G, POP5, POPDC1, PPIA, PPIC, PPIL1, PPME1, PPP1R12A, PPP1R21, PPP2CA, PPP3CB, PPP4R1,
PPP5C, PPT1, PRC1, PRDX1, PRDX3, PRDX4, PRDX5, PREPL, PRKAA1, PRKAR1A, PRMT1, PRNP, PRPF40B, PRPS1L1, PRR13, PRRC1, PRRC2A, PRXL2A, PSAT1, PSD4, PSMA1, PSMA6, PSMB2, PSMB6, PSMC3,
PSMD1, PSMD10, PSMD11, PSMD14, PSMD2, PSTPIP1, PTCD3, PTGIS, PTGR1, PTGR2, PTHLH, PTPDC1, PTPN1, PTPN11, PXDN, PXMP4, PYCR1, PYCR2, PYM1, QDPR, QPRT, RAB10, RAB14, RAB1B, RAB25,
RAB29, RAB2A, RAB5C, RABAC1, RABGGTA, RABL3, RAC2, RACGAP1, RAD23B, RAET1E, RAET1G, RAG1, RALA, RALB, RALGAPB, RAN, RAVER2, RB1, RBBP7, RBBP8, RBBP9, RBFOX2, RBM14-RBM4, RBM25, RBM42,
RBX1, RC3H2, RCAN1, RCOR1, RDH11, RECQL, RECQL5, RELCH, REXO2, RGS19, RHOA, RIMS3, RLIM, RNASE12, RNASEH1, RNF103-CHMP3, RNF11, RNF125, RNF145, RNF187, RNF6, RNF8, RNFT1, RNGTT, RNLS,
RNPEP, ROBO1, ROCK1, ROMO1, RORA, RPA3, RPE, RPGRIP1L, RPL7L1, RPRD1A, RPS6KA1, RPS6KA3, RPS6KA6, RPS6KB2, RRAGA, RRAGD, RRM2, RRM2B, RRP36, RSRC2, RSU1, RTL9, RTN3, RUVBL2, RWDD4,
S100A4, S100A6, S100A9, SACK1A, SAMD8, SAMHD1, SAR1A, SARNP, SCAF1, SCAMP2, SCARB1, SCFD2, SCGB1D1, SCML1, SCRN1, SDC1, SDCBP, SDHC, SEC23A, SEC23B, SEC24C, SEC24D, SEL1L3, SELENOT, SELENOW,
SEMA3F, SEMA4A, SEMA4B, SEMA4G, SEPTIN2, SERPINA2, SERPINB1, SERPINB5, SERPINE2, SF3B1, SFXN1, SFXN5, SGCB, SH2D2A, SH2D5, SH3D19, SHKBP1, SHMT2, SKA1, SKA2, SKA3, SKIC2, SKIC8, SKP1, SLAMF7,
SLC16A1, SLC16A13, SLC16A14, SLC16A3, SLC16A5, SLC19A3, SLC20A1, SLC23A1, SLC25A1, SLC25A13, SLC25A15, SLC25A21, SLC25A22, SLC25A4, SLC2A1, SLC2A9, SLC30A9, SLC35B4, SLC36A1, SLC3A2, SLC43A2, SLC45A3, SLC4A7, SLC50A1, SLC6A15,
SLC6A4, SLC6A8, SLC7A11, SLC7A5, SLC7A8, SLC9A7, SLPI, SMAP2, SMARCA1, SMARCB1, SMIM44, SMPD3, SMPDL3B, SND1, SNRK, SNRPA, SNRPA1, SNRPD2, SNRPN, SNX11, SNX12, SNX2, SOAT1, SOAT2, SOD1,
SORL1, SOS1, SOX13, SOX2, SOX6, SP140L, SPATA31H1, SPATS2, SPHK2, SPPL3, SPRR5, SPRYD7, SPTSSA, SQLE, SRBD1, SREBF1, SRP14, SRRM1, SRSF10, SRSF2, SRSF3, SRSF7, SRSF9, SRXN1, SSH2,
SSR1, ST7L, STAM, STAM2, STAMBP, STARD4, STARD7, STARD8, STEAP1B, STIL, STING1, STIP1, STK16, STK4, STXBP2, SUDS3, SUGP1, SULT1C3, SULT2B1, SUMF1, SUMO1, SUMO2, SUZ12, SYCP2, SYNC,
SYNCRIP, SYPL1, SYT12, SYT8, SZRD1, TACC3, TANC1, TANC2, TANGO6, TASOR, TBC1D4, TBC1D8B, TBL1XR1, TBX6, TCAF2, TCERG1, TCF19, TCTN3, TDRKH, TDRP, TEAD1, TECR, TENT5B, TFCP2L1, TFDP1,
TGFB3, TGFBR2, TGM1, THBS2, THOP1, TIMELESS, TIMM8B, TIMMDC1, TIMP4, TINF2, TK1, TKT, TLL1, TM2D1, TM4SF19, TM7SF3, TM9SF2, TMBIM6, TMC1, TMED10, TMED7, TMED9, TMEM100, TMEM106C, TMEM192,
TMEM200A, TMEM70, TMEM94, TMPO, TMPRSS11F, TMSB10, TMSB4X, TNIK, TNNI1, TNNI3, TNS4, TOM1L1, TOMM20L, TOMM40, TOMM40L, TOPBP1, TOR1AIP2, TPCN2, TPD52, TPGS2, TPI1, TPM3, TPX2, TRA2B, TRAPPC11,
TRIM14, TRIM22, TRIM32, TRIP4, TRMT1L, TRPC4AP, TRPM1, TRPS1, TSC22D2, TSG101, TSLIG3B, TSPAN1, TSPAN13, TSPAN14, TSPAN3, TSPAN31, TSPAN7, TSPYL1, TSPYL2, TTC1, TTC3, TTC4, TTPAL, TUBA1A, TUBA1B,
TUBA1C, TUBB, TUBB2A, TUBB4B, TUBB6, TUBG1, TUT1, TXN2, TXNDC9, TYMS, U2AF2, UAP1, UBA1, UBE2E2, UBE2E3, UBE2G2, UBE2K, UBE2L3, UBE3A, UBL4A, UBQLN1, UBR1, UBXN2B, UBXN7, UCHL5,
UCN2, UGP2, UHRF1, UPP1, UQCRQ, URI1, USF3, USP14, USP32, USP33, USP48, USP5, VANGL1, VARS1, VASP, VCAN, VCP, VCPIP1, VDAC3, VEGFA, VEZT, VIPAS39, VLDLR, VPS26A, VPS35,
VPS35L, VPS4B, VPS72, VSTM2L, VWF, WARS1, WBP1L, WDFY1, WDFY2, WDR18, WDR26, WDR4, WDR6, WDR82, WDR83OS, WLS, WNT5A, WSB1, XKR9, XPO1, XPO6, XPO7, XPOT, XPR1, XRCC5,
XRCC6, XRRA1, XXYLT1, YAP1, YBX1, YIF1B, YTHDC2, YWHAB, YWHAE, YWHAG, YWHAQ, YWHAZ, ZBTB11, ZBTB17, ZBTB7A, ZBTB7B, ZC3HC1, ZCCHC10, ZFP64, ZFP69, ZFP90, ZFP91, ZFYVE9, ZHX3, ZKSCAN2,
ZKSCAN7, ZMAT2, ZMYND8, ZNF185, ZNF274, ZNF320, ZNF367, ZNF429, ZNF513, ZNF57, ZNF618, ZNF639, ZNF662, ZNF883, ZRANB2, ZSCAN20, ZSCAN30, ZWINT, ZZEF1

Study: GSE213650
